ROS1 knockdown 96h HCC515
Homo sapiens, Enrichr library L1000 Kinase and GPCR Perturbations

Set type: genes differentially expressed after knockdown, knockout, mutation or overexpression of the named gene
Resource: https://clue.io/

Up-regulated or higher (300):
LDHAL6B, LINC00837, BBS7, GALR2, RABIF, CLN3, RPGRIP1, KRT24, PCDHGA11, SH3BP2, CEP162, SCN7A, GNGT1, MCM3AP-AS1, PDK3, TRIM23, WRAP53, NPTX2, PDHA2, ZNF254, KLHL23, RAVER2, ZNF287, UBQLN3, RAB9BP1,
COQ8A, TSBP1, AMELX, CYLC2, COQ8B, MCF2L2, PLSCR3, LHCGR, NAG18, SPATA6, HSD3B1, SLC5A4, CTNS, NDUFAF5, PCNT, EXO5, MOCS2, USP46, MPDU1, MAGEB4, LOC100134713, MRM1, IZUMO4, PTPRB, POU1F1,
OR3A2, PSG11, ARFGEF2, CPVL, ALLC, SPACA1, DMC1, GLRA1, GPR135, SSX7, IPPK, PPY2P, RNF32, OPN1SW, B3GALT1, OPRM1, GYS1, HRH4, CYP2U1, GRIA3, TTTY2, PTPN21, ITGB1, NR1H4, RNF17,
GABRA3, ARHGEF38, CAV3, ZNF221, CATR1, AQP4, DOCK6, RPL17, ZNF518A, SHMT1, ADAMTSL2, SPAM1, FRAS1, OCM2, INVS, NPY6RP, GAPDH, TEX13A, CLEC4E, ITSN2, KCNK10, TRPC3, SLC9A2, CYP19A1, IMPG1,
GSG1, SLC25A30, HTR1E, DONSON, LOC100505960, SYN3, SMG7-AS1, PMS2P4, SNRNP35, EPB41L5, TEX41, DDR1-DT, OR1G1, TAAR3P, CYLC1, PACC1, LRAT, APC, NUDT7, SOX30, HIF1A, ZNF493, FBXO4, ZNF440, RPS20,
MROH9, TNNT2, VHL, MSH4, TSPAN2, RASAL2, OSGIN2, OR2B2, SERPINB13, HTT, FLT4, FBXO22, CTC1, BLZF1, NOP14-AS1, GAB1, RARS2, TNP2, PRKCH, MTNAP1, HNRNPA3P1, SRSF5, TOP3A, AAK1, RMND5A,
NCLN, LGALS13, FAAP24, ANKRD7, GRK4, TIGD6, NOX3, OR7C1, KIAA0087, PGK2, LOC100294145, PFDN6, ZNF205-AS1, BTBD7, FBXW10B, TCAF1, SLC8B1, MPL, HERC2P3, BCO1, TSKS, SOCS7, MYO5A, NACA2, ZNF234,
TTLL5, CTAGE1, CLOCK, CCDC181, LOC647070, GPR4, E2F2, TRIM52, ZNF780B, MTRF1L, KRT84, GCM1, PCDHB17P, AGGF1, NOCT, INSL6, GK2, LINC00588, SH2B1, FBXO41, COX10, ELOA2, GLRA3, ADGRB3, KLRA1P,
DELE1, GABRR1, AFAP1, SRRT, AFDN-DT, TLL1, ZSWIM8, CHRNB1, COX4I1, TMEM238L, TRMT44, GNL3LP1, AKAP4, HCRTR1, CLCN5, ZNF214, PDE6C, STXBP5L, MCF2, DGKE, SCARB1, NBEAL2, LIG4, PKD2L2, SNHG20,
IL17A, HK1, TIAM1, CRYBA2, EPHA5, KLRC4, SLC6A16, NRIP2, IGHA1, IGHV5-78, MSH3, GPR85, SKIL, TAFAZZIN, ACSBG2, GTPBP10, DGCR8, ZNF749, TRPC5, FAM215A, SLC35F5, MYEF2, GSTCD, SPHK2, KDM4D,
CCDC144A, SLC25A31, BIN3-IT1, ZNF37BP, ZNF471, PARVA, PBOV1, FGF18, ANKRD34C, LOC100131298, PAPOLB, FGF12, OR2W1, IL36G, INTS9, SEC61A2, POU3F4, THAP9, GLP2R, BAIAP2L2, PRSS23, LINC01587, MINDY2, RECQL5, MYLK3,
RNF185, MATN1, MORC1, MLLT10, PYGO1, KRTAP4-7, TAF7L, DOCK5, ZNF355P, SPATA31C2, FLJ21369, BPNT1, MVD, RANBP9, SARS2, SMIM2, KRTAP9-9, DNAJC28, MTMR7, OVOL1, LOC1720, TRGV5, LYPLA2, PRR14, EXOSC1

Down-regulated or lower (300):
ACBD4, ACVR2B, ADAM18, ADARB1, ADGRB2, ADRA1D, AEN, AFF1, AGO2, ALOXE3, ALX3, ANGEL2, ANKMY1, APC2, ARHGAP1, ASIC2, ASMTL-AS1, ATP1A3, ATP9B, AVP, B3GNT4, BCL2L10, BRF1, BRSK2, C14ORF56,
C1orf35, C9orf40, CACNA1B, CACNA1E, CACNA1I, CAMKV, CCDC40, CCDC9, CCKAR, CCT2, CD300C, CDC27, CDK13, CDKN2A-AS1, CEACAM3, CENPO, CEP170, CFAP410, CFAP74, CHRNE, CIDEA, CLASP2, CNGB3, CNOT2, CNTN2,
COLQ, COPS7B, CPNE6, CRHR1, CRYBA4, CRYGA, DAB1, DCAF15, DCAF7, DEDD, DEPDC5, DHRS12, DIAPH2, DLG4, DLGAP4, DNAJC16, DNASE1L2, DOT1L, DRD2, DTNB, DUSP7, EEF1G, ETV7, EXT1, EXTL3,
EZH1, FAM182B, FAT1, FGF3, FGF6, FOXA2, FOXL1, FSTL4, GABARAPL3, GABRG3, GAD1, GDAP1L1, GEMIN8, GFRA3, GGTLC2, GJA9, GJC2, GPATCH8, GPR107, GPR12, GPR3, GRB7, GRIN1, GRIN2C, GRK3,
GRM8, GRTP1, GSTO1, GTPBP1, GUCA1B, H2AC13, H2AC18, H2AC4, H2BC10, H2BC3, H2BC9, H3-4, H6PD, HABP4, HLA-DOA, HOXB2, HOXC5, HOXD9, HS6ST1, HUS1, IGHG1, IKZF4, INSRR, JAK2, KANK1,
KANK2, KANSL3, KCNIP2, KCNJ4, KCNK7, KCNQ2, KLK14, KLK15, KPLCE, KRT19P2, KSR1, KYAT1, LFNG, LILRA5, LIM2, LIMK1, LOC100127972, LOC100131532, LOC399904, LOC79999, LRRC40, LY6G6D, MAPK4, MARK2, MC3R,
METTL5, MGAT5, MICB, MMP17, MPIG6B, MPP2, MR1, MTNR1B, MTSS2, N4BP2L1, NCAPH2, NCBP1, NKX2-5, NMT1, NOS1, NOX5, NPPA, NRF1, NRG2, NTN3, NTSR1, NUP188, NYX, OCLM, OGFR,
OMP, OR12D2, OR7A10, PAPPA2, PART1, PAX7, PHLDA2, PHLDB1, PHYHIP, PIK3R2, PIP5K1C, PITX3, PLCH2, POU6F1, PPP2R5A, PRDM8, PRKCG, PRPF6, PRR14L, PRSS53, PTGER1, PTK2, PVT1, RAB11B, RAN,
RAP1GAP, RAPGEF2, RCE1, RDH8, RFX1, RFX3, RGR, RIN3, RORC, RPF1, RPL23A, RPL27, RPL32, RPL41, RPL9, RPLP2, RPS13, RPS15, RPS15A, RPS18, RPS24, RPS27, RPS3, RPS3A, RPS6,
RPSA, RRP9, RUNX2, RUSC2, SCGB2A1, SCLY, SDHB, SDK2, SEMA7A, SETX, SGF29, SIGLEC7, SLC12A4, SLC18A3, SLC25A42, SLC5A1, SLC9A5, SMAD9, SMARCD1, SMPD3, SNAPC2, SP100, SPDEF, SSBP1, ST3GAL2,
ST8SIA2, ST8SIA5, STX6, SUN1, TAF1, TBL1Y, TBX4, TBX6, TBXAS1, TES, TFAP4, TFCP2, TGS1, THRA, TLX1, TMEM131, TMEM151B, TMEM209, TNKS, TNMD, TNR, TNRC6B, TRAF2, TRBC2, TRIM3,
TRPC7, TRPV5, TTC21B, TUBGCP3, UBA3, UBTF, USP12, VAC14, WDR25, WDR4, WDR74, WDTC1, ZBTB39, ZBTB7A, ZBTB7B, ZC3H13, ZFP36L1, ZFP64, ZMIZ2, ZNF208, ZNF35, ZNF391, ZNF639, ZNF771, ZNF79
